Pentamidine (isethionate)_hTERT-HPNE
Homo sapiens, Harmonizome dataset Tahoe Therapeutics Tahoe 100M Perturbation Atlas

Pentamidine (isethionate) perturbation in hTERT-HPNE cell line (Tahoe Therapeutics)

Set type: drug perturbation
Association: gene-drug perturbation associations by differential expression of gene following drug perturbation
Measurement: gene expression by RNA-seq

Increased expression (100):
B2M, HSP90B1, MAP4K4, ENO1, HSP90AB1, MT2A, CALR, P4HA1, HLA-B, BNIP3L, GBE1, MCL1, JARID2, FTL, RPS12, LIMS1, PRRC2C, SLC2A3, PPP1R15A, HILPDA, PLEC, UBC, KCNMA1, HIVEP2, KTN1,
RPS3, RBPJ, TTC3, ADM, PRELID2, RPS6, PDIA3, CTNNA1, UBA6, NPM1, EEF2, PCBP2, HSP90AA1, LDHA, FAM13A, ASPH, PLOD2, HLA-A, TMEM165, ERO1A, VIM, NFE2L1, SRRM2, CEMIP, ABL2,
AGAP1, FMNL2, SMURF2, RPL9, TPT1, ZNF292, INTS6, ACTN1, OSBPL8, MGAT5, PTMA, NAP1L1, TAF15, ZSWIM6, UBR5, TPM3, ABCA1, ESYT2, STAT3, MED13L, RABGEF1, CANX, MYH9, RPL37A, JUN,
NFKBIA, DNAJC5, NFAT5, EIF3A, MAP2K1, GFPT1, APLP2, RPS27A, MYO10, RAI1, GLS2, ARHGAP22, CTBP2, PTK2, DPYSL2, COL6A1, RPL5, NBAS, NUP58, PFKFB4, HNRNPH1, SMYD3, SERPINE2, RPS8, PHF3

Decreased expression (100):
- INHBA (inhibin subunit beta A)
- FN1 (fibronectin 1)
- GAPDH (glyceraldehyde-3-phosphate dehydrogenase)
- COL6A3 (collagen type VI alpha 3 chain)
- STC1 (stanniocalcin 1)
- COL1A1 (collagen type I alpha 1 chain)
- SERPINE1 (serpin family E member 1)
- GREM1 (gremlin 1, DAN family BMP antagonist)
- PAPPA (pappalysin 1)
- COL6A2 (collagen type VI alpha 2 chain)
- COL4A2 (collagen type IV alpha 2 chain)
- MMP1 (matrix metallopeptidase 1)
- ADAMTS6 (ADAM metallopeptidase with thrombospondin type 1 motif 6)
- ADGRB3 (adhesion G protein-coupled receptor B3)
- COL1A2 (collagen type I alpha 2 chain)
- EMP1 (epithelial membrane protein 1)
- ACTG1 (actin gamma 1)
- HMGA2 (high mobility group AT-hook 2)
- UACA (uveal autoantigen with coiled-coil domains and ankyrin repeats)
- CD44 (CD44 molecule (IN blood group))
- LOXL2 (lysyl oxidase like 2)
- OSMR (oncostatin M receptor)
- SGIP1 (SH3GL interacting endocytic adaptor 1)
- ADAMTS12 (ADAM metallopeptidase with thrombospondin type 1 motif 12)
- ANKRD28 (ankyrin repeat domain 28)
- TFPI (tissue factor pathway inhibitor)
- FNDC3B (fibronectin type III domain containing 3B)
- PDE4D (phosphodiesterase 4D)
- ATP13A3 (ATPase 13A3)
- SEPTIN11 (septin 11)
- TMSB10 (thymosin beta 10)
- OXR1 (oxidation resistance 1)
- PLPP3 (phospholipid phosphatase 3)
- FRMD4A (FERM domain containing 4A)
- MEIS1 (Meis homeobox 1)
- CALD1 (caldesmon 1)
- EXT1 (exostosin glycosyltransferase 1)
- WNT5A (Wnt family member 5A)
- CCND1 (cyclin D1)
- DIAPH2 (diaphanous related formin 2)
- ABI3BP (ABI family member 3 binding protein)
- RAI14 (retinoic acid induced 14)
- NR3C1 (nuclear receptor subfamily 3 group C member 1)
- RRBP1 (ribosome binding protein 1)
- COL4A1 (collagen type IV alpha 1 chain)
- GLG1 (golgi glycoprotein 1)
- SASH1 (SAM and SH3 domain containing 1)
- ITGB1 (integrin subunit beta 1)
- NAV1 (neuron navigator 1)
- INSIG1 (insulin induced gene 1)
- ADAMTS16 (ADAM metallopeptidase with thrombospondin type 1 motif 16)
- H1-0 (H1.0 linker histone)
- ELL2 (elongation factor for RNA polymerase II 2)
- PITPNC1 (phosphatidylinositol transfer protein cytoplasmic 1)
- HERC4 (HECT and RLD domain containing E3 ubiquitin protein ligase 4)
- NT5E (5'-nucleotidase ecto)
- PDE8A (phosphodiesterase 8A)
- MAP1B (microtubule associated protein 1B)
- AP3B1 (adaptor related protein complex 3 subunit beta 1)
- HDLBP (high density lipoprotein binding protein)
- FTH1 (ferritin heavy chain 1)
- CAV1 (caveolin 1)
- TM4SF1 (transmembrane 4 L six family member 1)
- COL5A2 (collagen type V alpha 2 chain)
- KIAA1549L (KIAA1549 like)
- ARF1 (ARF GTPase 1)
- PLEKHA5 (pleckstrin homology domain containing A5)
- AKAP12 (A-kinase anchoring protein 12)
- EPAS1 (endothelial PAS domain protein 1)
- PDE4B (phosphodiesterase 4B)
- CDC27 (cell division cycle 27)
- COL8A1 (collagen type VIII alpha 1 chain)
- EGFR (epidermal growth factor receptor)
- CCDC102B (coiled-coil domain containing 102B)
- CLTC (clathrin heavy chain)
- CAVIN1 (caveolae associated protein 1)
- MICAL2 (microtubule associated monooxygenase, calponin and LIM domain containing 2)
- SEC24D (SEC24 homolog D, COPII component)
- SOCS5 (suppressor of cytokine signaling 5)
- HIF1A (hypoxia inducible factor 1 subunit alpha)
- TUBB6 (tubulin beta 6 class V)
- FSTL1 (follistatin like 1)
- LMAN1 (lectin, mannose binding 1)
- ZBTB38 (zinc finger and BTB domain containing 38)
- PRSS23 (serine protease 23)
- TIMP1 (TIMP metallopeptidase inhibitor 1)
- LOC112694756 (uncharaterized LOC112694756)
- EHD2 (EH domain containing 2)
- RNF213 (ring finger protein 213)
- APOLD1 (apolipoprotein L domain containing 1)
- PTPN12 (protein tyrosine phosphatase non-receptor type 12)
- LOX (lysyl oxidase)
- TFPI2 (tissue factor pathway inhibitor 2)
- TUBB (tubulin beta class I)
- HLA-C (major histocompatibility complex, class I, C)
- TAGLN2 (transgelin 2)
- ZEB1 (zinc finger E-box binding homeobox 1)
- SLC8A1 (solute carrier family 8 member A1)
- NALF1 (NALCN channel auxiliary factor 1)
- DKK3 (dickkopf Wnt signaling pathway inhibitor 3)
